# LGR4 knockdown 96h A375

Organism: Homo sapiens
Source: Enrichr library L1000 Kinase and GPCR Perturbations
Set type: genes differentially expressed after knockdown, knockout, mutation or overexpression of the named gene
Resource: https://clue.io/

Up-regulated or higher (300):
SYK, NFATC1, WSCD2, CDK5R1, COA7, CENPA, POU4F2, DCAF15, TRPM8, CLEC4A, LOC100506571, KRT12, ADRB3, PPP4R4, MYL4, MLYCD, UBA52, CREB3L1, XIAP, PEX11A, CES3, BMS1, KRT33B, LARP7, HES2,
PIERCE1, FLJ20712, SETMAR, PMFBP1, TMEM120B, NUDT9, MYL12B, WIF1, G6PC2, PRR7, ARHGEF15, PPP1R37, VENTX, LOC646934, DBF4B, ERC1, MBOAT7, PI15, GRWD1, HSPA14, ADARB2, CTTN, PROP1, CCR4, TDRD7,
EIF2S1, TCF20, ZBTB35, NR5A1, BAG1, MIER2, RPS23, ADAM18, PDCD6IP, WWOX, CEACAM4, FAM204A, ZFP36, GRID2, RPL32, DCAF13, FUZ, ATP1B4, RPS6KA6, ISYNA1, CYLC1, PITPNM3, CCDC22, GAS8-AS1, SUN2,
MAP2K5, RHO, CHD4, ANKZF1, GPER1, TCP10L3, SARDH, LINC00652, LANCL2, DNAI1, CFAP70, MYL5, ZNF783, DOK2, PCDHGA3, MTMR8, ABL2, COQ8A, MYH3, TMEM143, SLC35C1, RUNX1, OGFOD2, ZMYM6, UBXN8,
CST8, GRIK1, CFH, NOP14, ARFGAP2, PAAF1, YWHAH-AS1, PPIA, RPL39, CHRNB3, MRPL41, MYO1F, LCP2, FAM76A, TCOF1, RGS12, PQBP1, IGF2R, YIPF3, BRD9, SIAH1, ADAM30, COLGALT2, CSK, LENEP,
GNAT2, EIF4A3, DUS2, DEF8, CNTNAP3B, PACS2, ZNF287, SH2D3C, KCNC1, LZTS3, HEATR3, DHX15, ZNF460, CD37, ERCC3, TRIM48, C8G, CEP104, SAP30L-AS1, PASK, HEYL, SSX5, MAGI2, RPLP2, ZSWIM1,
KRT31, MYH8, CNDP2, MRPL46, CFAP46, CREBBP, OR2S2, TARBP1, MCC, XPO4, DTNA, DDX42, CDH22, MANEA, OR7E24, FBXL8, GSTO1, GEMIN7, TRPC2, CDH7, SLC22A14, TEX264, ZNF280B, OSGEP, UCKL1,
CRYBA4, FARS2, PAFAH1B2, HOXA11, ACKR2, PDHA2, TRHR, LYSET, ZNF263, JRK, ANAPC1, OR2C1, CCT8L2, FASTKD4, PUS1, PLCB1, VIPR2, H4C7, RAP1GAP, PARP6, LIPA, KCNJ14, ARRB1, GRIN2A, SFRP1,
SCAND2P, SLC8A1, ZFY, SDHAF1, PFDN6, MXD3, CSNK1E, AGFG2, UMPS, PGK2, MYO5A, IL15, TSC22D4, CYP2F1, TAF1C, ARL4A, RINT1, PDPK1, RGS6, CTIF, AANAT, LEPROT, MCM3AP, RPL34, PUF60,
CSTF2, CAMK1, LOC100131825, B3GALT5, MOS, PIK3C3, ETF1, PLCB2, HERC4, APBA1, RPS2, AMACR, FAM86B1, TRIM25, TBL1Y, URB1, ZNF669, CTAGE1, CYP1A2, ATP9B, HOXD9, LRP2BP, ADAM10, SIM1, GCC1,
RNF8, MOSPD1, ELK4, MGAT2, DOCK3, RPL6, SCARB1, RALGDS, DIO3, CHRM2, BNIP1, UGGT1, RIOK2, RAMP3, NECAB2, GUCY2F, RBPJL, PAOX, CEP250, KCNQ1, MORC2, THRA, FAM120C, CRTC3, CAMSAP1,
EGR3, OGT, RNF40, EIF2S2, ESPN, MGAT5, KCNE1, EPHB1, LRIG2, MSH4, ZSCAN32, MMP27, NEK11, KCTD20, ADAM11, TNXB, EPHB3, BMP10, ATP5F1B, DLGAP1, BRD1, CFAP69, ZNF484, RPL35A, ARHGEF12

Down-regulated or lower (300):
ABCC1 ABCG4 ABO ACADVL ACTR6 ADAM8 AFDN AHCYL1 ALDOAP2 ALKBH1 AMELY ANGPT1 ANKS1B ANP32CP ANTXR1 APEX1 APOBEC3F ARF3 ARHGEF40 ARSL ASMT ASRGL1 ATAD2B ATP6V0A4 ATP8B4
BARX1 BLVRA BMPR1B BPNT1 BRCC3 C9ORF38 CADM3 CASP7 CAT CCDC28A CCDC30 CDC25A CDC37L1 CDH8 CELSR1 CEP68 CES1P1 CHD3 CHMP1A CHMP4A CHRD CIDEC CIZ1 CKAP4 CNOT2
CNPY2 COL19A1 COL4A1 COPA CPNE3 CRCT1 CRTAM CSNK1G3 CTDNEP1 CTSZ CUEDC2 CYP26B1 CYP27A1 DCAF10 DCLK2 DCUN1D4 DEDD DHRS12 DKK2 DLX6 DMPK DMTN DNAJA3 DNM1 DPY19L1
DSN1 DSTNP2 DTNB E2F5 EFCAB14 EGFL7 EIF2B2 ELF3 EPCAM ERC2-IT1 ERP44 ETV3 EWSR1 FAM131B FAM149B1 FANCC FBXO41 FGF17 FGF3 FKBP11 FOXL1 FRS3 FTH1P5 FZD5 FZR1
GABARAPL2 GABRB3 GAPVD1 GFER GLB1L GMEB2 GNAS GPR161 GREB1L GRIN1 GSN H2BC13 HABP4 HAND1 HCG26 HDAC7 HLA-DPB1 HLA-DRB6 HNF4A HTR7P1 HUNK IBA57 ID2B IFT54 IGHA1
ILK INKA2 KANK3 KCNJ13 KCNQ4 KCNV1 KCTD2 KEL KIAA0408 KIF3C KITLG KLRA1P KMT5A LFNG LGALSL LIMK1 LMF1 LOC100129648 LOC254896 LOC441204 LOC729799 LPP LRP10 LZTR1 MADD
MAGEB3 MAL MAP3K10 MAP3K11 MAP3K9 MAPK1IP1L MAPRE3 MAS1 MAZ MCF2L MDFI MECP2 MIIP MIR600HG MKRN3 MMP17 MRPS27 MSH3 MTCL2 MTUS1 MYCT1 MYH13 NACAD NDUFA6 NDUFAF7
NECAB3 NFKBIA NHERF4 NIN NKX2-8 NKX6-1 NLGN4Y NSUN7 NTN3 NUP188 NUP98 OR1A1 OR1D2 OR3A2 OR7C2 ORC2 PAK1 PAPPA PARVA PATJ PDE4D PDX1 PHLDA3 PHLPP2 PHTF1
PIGC PIK3C2G PLCB3 PLSCR1 POLR3F POU3F1 PPFIA2 PRAF2 PRDM9 PRP4K PRPF38B PRSS21 PRUNE1 PSPH PTCD2 PTGDR2 PTGER3 RAB2A RAB30 RAB35 RAB3IL1 RAD17 RAD51AP1 RAD52 RASA2
RBM39 RGS17 RHBDF2 RND1 RNF126P1 RNH1 RPA2 RPL22 RPL30 RPS6 RUSF1 S100G SAP18 SCN7A SEMA4A SERPINB9 SH2B1 SIK2 SIX5 SKP1 SLC14A2 SLC15A1 SLC28A3 SLC39A9 SMO
SNAP25 SNRNP40 SNTB2 SNX3 SPAG8 SPATA2 SRR STAG1 STMN3 TAF9B TAS2R13 TAS2R14 TBK1 TBKBP1 TCN2 THAP9 TINF2 TK1 TM9SF1 TMBIM4 TMCO1 TNFRSF21 TNN TONSL TPT1
TRAPPC12 TREH TSC22D2 UBE2L3 UBE2L6 UBE2M ULBP1 UPK2 USP10 VAMP2 VAPB VDAC1 VHL VPS52 ZER1 ZFP2 ZFPL1 ZFR2 ZFTRAF1 ZNF385D ZNF41 ZNF410 ZNF623 ZNF639 ZSCAN26
